Organism: Homo sapiens
Source: Harmonizome dataset CMAP Signatures of Differentially Expressed Genes for Small Molecules
Set type: small molecule perturbation
Association: gene-small molecule associations by differential expression of gene following small molecule perturbation
Measurement: gene expression by microarray

Increased expression (99):
- CDKN2D (cyclin dependent kinase inhibitor 2D)
- TXNIP (thioredoxin interacting protein)
- SELENOP (selenoprotein P)
- PRPH (peripherin)
- RPL3L (ribosomal protein L3 like)
- MAPRE2 (microtubule associated protein RP/EB family member 2)
- TUBA4A (tubulin alpha 4a)
- LIMA1 (LIM domain and actin binding 1)
- SYT11 (synaptotagmin 11)
- PIK3CD (phosphatidylinositol-4,5-bisphosphate 3-kinase catalytic subunit delta)
- CAVIN1 (caveolae associated protein 1)
- ZNF204P (zinc finger protein 204, pseudogene)
- ZNF10 (zinc finger protein 10)
- GRK5 (G protein-coupled receptor kinase 5)
- PBXIP1 (PBX homeobox interacting protein 1)
- NEDD9 (neural precursor cell expressed, developmentally down-regulated 9)
- DLX2 (distal-less homeobox 2)
- SIRT4 (sirtuin 4)
- ZCCHC24 (zinc finger CCHC-type containing 24)
- CYP46A1 (cytochrome P450 family 46 subfamily A member 1)
- CLGN (calmegin)
- PGBD5 (piggyBac transposable element derived 5)
- DNAJC6 (DnaJ heat shock protein family (Hsp40) member C6)
- GTF2B (general transcription factor IIB)
- DNAI7 (dynein axonemal intermediate chain 7)
- STON1 (stonin 1)
- TBXA2R (thromboxane A2 receptor)
- ALCAM (activated leukocyte cell adhesion molecule)
- DPYSL4 (dihydropyrimidinase like 4)
- STARD5 (StAR related lipid transfer domain containing 5)
- CLMN (calmin)
- ADM (adrenomedullin)
- TUFT1 (tuftelin 1)
- RUNDC3B (RUN domain containing 3B)
- RGL1 (ral guanine nucleotide dissociation stimulator like 1)
- ST3GAL5 (ST3 beta-galactoside alpha-2,3-sialyltransferase 5)
- NEAT1 (nuclear paraspeckle assembly transcript 1)
- WIPI1 (WD repeat domain, phosphoinositide interacting 1)
- RTN2 (reticulon 2)
- HEY1 (hes related family bHLH transcription factor with YRPW motif 1)
- GABARAPL1 (GABA type A receptor associated protein like 1)
- ZDHHC11 (zDHHC palmitoyltransferase 11)
- ULBP2 (UL16 binding protein 2)
- RGS2 (regulator of G protein signaling 2)
- FSCN1 (fascin actin-bundling protein 1)
- DYRK3 (dual specificity tyrosine phosphorylation regulated kinase 3)
- MAP1A (microtubule associated protein 1A)
- SERPINI1 (serpin family I member 1)
- CRISPLD2 (cysteine rich secretory protein LCCL domain containing 2)
- ZBTB18 (zinc finger and BTB domain containing 18)
- NME5 (NME/NM23 family member 5)
- GRAMD1C (GRAM domain containing 1C)
- RAI2 (retinoic acid induced 2)
- MMD (monocyte to macrophage differentiation associated)
- GLDC (glycine decarboxylase)
- SERPINE2 (serpin family E member 2)
- PCDH9 (protocadherin 9)
- SERPINB9 (serpin family B member 9)
- ACSBG1 (acyl-CoA synthetase bubblegum family member 1)
- SH3GL3 (SH3 domain containing GRB2 like 3, endophilin A3)
- LYST (lysosomal trafficking regulator)
- PADI3 (peptidyl arginine deiminase 3)
- HYAL1 (hyaluronidase 1)
- MARK4 (microtubule affinity regulating kinase 4)
- GEM (GTP binding protein overexpressed in skeletal muscle)
- SLC30A3 (solute carrier family 30 member 3)
- ELOVL4 (ELOVL fatty acid elongase 4)
- WDR19 (WD repeat domain 19)
- SLC16A10 (solute carrier family 16 member 10)
- SLC17A7 (solute carrier family 17 member 7)
- DNAJC12 (DnaJ heat shock protein family (Hsp40) member C12)
- PDE4DIP (phosphodiesterase 4D interacting protein)
- TIMP3 (TIMP metallopeptidase inhibitor 3)
- RNASE4 (ribonuclease A family member 4)
- GLRX (glutaredoxin)
- SERPINB5 (serpin family B member 5)
- ID4 (inhibitor of DNA binding 4)
- KIAA0513 (KIAA0513)
- CXADR (CXADR cell adhesion molecule)
- STXBP1 (syntaxin binding protein 1)
- EFNB3 (ephrin B3)
- CORO1A (coronin 1A)
- OASL (2'-5'-oligoadenylate synthetase like)
- FYN (FYN proto-oncogene, Src family tyrosine kinase)
- ANG (angiogenin)
- CSRP2 (cysteine and glycine rich protein 2)
- ALDOC (aldolase, fructose-bisphosphate C)
- EPOR (erythropoietin receptor)
- ITM2C (integral membrane protein 2C)
- AHNAK2 (AHNAK nucleoprotein 2)
- ARMCX2 (armadillo repeat containing X-linked 2)
- MLF1 (myeloid leukemia factor 1)
- CEP112 (centrosomal protein 112)
- CYLD (CYLD lysine 63 deubiquitinase)
- SAT1 (spermidine/spermine N1-acetyltransferase 1)
- DHRS2 (dehydrogenase/reductase 2)
- TENT5C (terminal nucleotidyltransferase 5C)
- THEMIS2 (thymocyte selection associated family member 2)
- FKBP1B (FKBP prolyl isomerase 1B)

Decreased expression (100):
- PRR15L (proline rich 15 like)
- YJU2 (YJU2 splicing factor homolog)
- ZNHIT2 (zinc finger HIT-type containing 2)
- P2RY6 (pyrimidinergic receptor P2Y6)
- IRX4 (iroquois homeobox 4)
- RBM23 (RNA binding motif protein 23)
- DKK1 (dickkopf Wnt signaling pathway inhibitor 1)
- CYP26A1 (cytochrome P450 family 26 subfamily A member 1)
- WDR74 (WD repeat domain 74)
- EVPL (envoplakin)
- NRIP1 (nuclear receptor interacting protein 1)
- GATA3 (GATA binding protein 3)
- TRIM8 (tripartite motif containing 8)
- MCM9 (minichromosome maintenance 9 homologous recombination repair factor)
- MACROH2A2 (macroH2A.2 histone)
- ZNF768 (zinc finger protein 768)
- TNFRSF1A (TNF receptor superfamily member 1A)
- TMEM268 (transmembrane protein 268)
- ZHX2 (zinc fingers and homeoboxes 2)
- ACVR2B (activin A receptor type 2B)
- GTF2I (general transcription factor IIi)
- EGR3 (early growth response 3)
- NSMAF (neutral sphingomyelinase activation associated factor)
- STC2 (stanniocalcin 2)
- NUAK1 (NUAK family kinase 1)
- MSL1 (MSL complex subunit 1)
- AMIGO2 (adhesion molecule with Ig like domain 2)
- SMPD2 (sphingomyelin phosphodiesterase 2)
- ZNF787 (zinc finger protein 787)
- GPR87 (G protein-coupled receptor 87)
- ZNF692 (zinc finger protein 692)
- ZFP30 (ZFP30 zinc finger protein)
- PTPN9 (protein tyrosine phosphatase non-receptor type 9)
- SNHG3 (small nucleolar RNA host gene 3)
- KMT5B (lysine methyltransferase 5B)
- LY6G5C (lymphocyte antigen 6 family member G5C)
- PHLDA3 (pleckstrin homology like domain family A member 3)
- METTL1 (methyltransferase 1, tRNA methylguanosine)
- UBXN8 (UBX domain protein 8)
- TSKU (tsukushi, small leucine rich proteoglycan)
- SNHG20 (small nucleolar RNA host gene 20)
- SMAD7 (SMAD family member 7)
- TRIM16 (tripartite motif containing 16)
- FOXD1 (forkhead box D1)
- ZNF33B (zinc finger protein 33B)
- HIRIP3 (HIRA interacting protein 3)
- ZNF668 (zinc finger protein 668)
- MYC (MYC proto-oncogene, bHLH transcription factor)
- ACKR3 (atypical chemokine receptor 3)
- SFMBT1 (Scm like with four mbt domains 1)
- EFNA1 (ephrin A1)
- ZFHX3 (zinc finger homeobox 3)
- CPPED1 (calcineurin like phosphoesterase domain containing 1)
- XBP1 (X-box binding protein 1)
- CASD1 (CAS1 domain sialic acid O acetyltransferase 1)
- GMEB1 (glucocorticoid modulatory element binding protein 1)
- ADGRA3 (adhesion G protein-coupled receptor A3)
- SEMA4C (semaphorin 4C)
- COA7 (cytochrome c oxidase assembly factor 7)
- CBFA2T3 (CBFA2/RUNX1 partner transcriptional co-repressor 3)
- TRIB3 (tribbles pseudokinase 3)
- ZIC1 (Zic family zinc finger 1)
- SRSF4 (serine and arginine rich splicing factor 4)
- SREK1 (splicing regulatory glutamic acid and lysine rich protein 1)
- RASGRP1 (RAS guanyl releasing protein 1)
- CTCF (CCCTC-binding factor)
- AP5S1 (adaptor related protein complex 5 subunit sigma 1)
- BCAR3 (BCAR3 adaptor protein, NSP family member)
- SMG9 (SMG9 nonsense mediated mRNA decay factor)
- IRX5 (iroquois homeobox 5)
- KEAP1 (kelch like ECH associated protein 1)
- IRS1 (insulin receptor substrate 1)
- MEPCE (methylphosphate capping enzyme)
- ADNP (activity dependent neuroprotector homeobox)
- FJX1 (four-jointed box kinase 1)
- DEAF1 (DEAF1 transcription factor)
- BRINP3 (BMP/retinoic acid inducible neural specific 3)
- HIVEP1 (HIVEP zinc finger 1)
- GABPB1 (GA binding protein transcription factor subunit beta 1)
- ZBED1 (zinc finger BED-type containing 1)
- ZC3H4 (zinc finger CCCH-type containing 4)
- SLC6A14 (solute carrier family 6 member 14)
- EOGT (EGF domain specific O-linked N-acetylglucosamine transferase)
- SETD1B (SET domain containing 1B, histone lysine methyltransferase)
- TRIB1 (tribbles pseudokinase 1)
- ERMAP (erythroblast membrane associated protein (Scianna blood group))
- TOE1 (target of EGR1, exonuclease)
- QRICH1 (glutamine rich 1)
- LMNB1 (lamin B1)
- CALHM2 (calcium homeostasis modulator family member 2)
- MTARC1 (mitochondrial amidoxime reducing component 1)
- CCND1 (cyclin D1)
- LRFN4 (leucine rich repeat and fibronectin type III domain containing 4)
- FOXA1 (forkhead box A1)
- NALF2 (NALCN channel auxiliary factor 2)
- ACTR8 (actin related protein 8)
- TLCD3A (TLC domain containing 3A)
- COIL (coilin)
- INHBB (inhibin subunit beta B)
- POGK (pogo transposable element derived with KRAB domain)

Set: trichostatin A-2777
